Organism: Homo sapiens
Source: Enrichr library RNAseq Automatic GEO Signatures Human
Set type: genes differentially expressed between conditions of a GEO RNA-seq study

Up-regulated or higher (250):
ATAD2, CHSY1, THY1, CHST15, KIFC1, LRRC32, PODXL, SLC36A1, ITGA3, ANTXR2, DCAF17, RAP1A, FAM111B, NHLRC3, SLC1A1, LOXL2, CTSL, VAPB, SPTLC1, SLC7A6, INA, ZNF367, NFYC, PITPNB, SERINC5,
SLC25A6, TMEM245, MCM4, NNT, KCTD3, WIZ, CSNK2A2, TFPI2, GNAQ, APH1B, EML4, ITPK1, CTDSPL, AGAP2, PCGF3, CALU, BRI3BP, GUCD1, MARCKSL1, HYLS1, EID2B, EGR1, JCAD, PTGER2, AP1M1,
SOS2, PRRX2, RFX2, GALNT4, FOXL1, TMEM127, GRB2, DENND5A, CSNK1G3, ANKFY1, GRK3, ARL4C, SCARA3, ITPR3, GALC, CAMK2N1, PLA2G12A, KBTBD11-OT1, CAMKK2, TMEM164, FLII, SOD2, LASP1, MSC, CHPF,
SNX5, SIPA1, TNFRSF11B, ADSS2, EXTL2, VSIG10, SPIN1, CCN3, RAMP1, CDC27, SMARCD2, SMAD5, MAP3K13, UBAP2, USP6NL, SKI, RIPK1, PRKAR2B, ADAM19, ELOVL5, RAB3IL1, TRIB2, SGMS2, SLC2A3, F8A3,
F3, TBX2, PSMB8, TERT, OPN1SW, NPR3, OSBPL8, NBPF15, GPR3, MAPK1, MFHAS1, CYB561D1, PDE7A, SEPTIN8, CCDC117, RAD51D, APCDD1L, SDR39U1, MTMR12, UHRF1, UBE2K, ZNF597, IER5L, GRINA, MSANTD3,
EXTL3, SMPD4, RAB35, PDPR, SH3PXD2B, PGAP1, SCUBE3, FAM171A1, TMA7, HMGXB3, S100PBP, SOWAHC, ZC3H3, SUZ12, MOK, CAV2, INCENP, RAD23B, UBE3A, SCN1B, TK2, SYT7, SLAIN2, PELI2, SFXN1,
CERK, UBA2, SLC22A23, FAM219A, SPSB1, RNF216P1, CD151, PHF13, AL358113.1, LYRM4, SERPINB9, PGLS, DDX31, PSTPIP2, COLGALT1, ECE1, LATS1, NR2F1, TAF5L, ACTR8, LFNG, ZDHHC20, ERO1A, PAICS, TNFAIP1,
LHFPL2, TFAM, USP1, ENO2, MTOR, GYS1, IL13RA1, KLF13, AARS1, RBBP5, SLC2A4RG, AP003419.11, ADAMTS15, AP1S2, TNFAIP8, BMERB1, STRA6, ABR, MAK16, GINS1, MAPK9, PDXK, XXYLT1, DUSP3, SRD5A1,
APPL1, SNX16, KAT6A, RAD21, RNF168, CHST11, SPOCK1, CORO2B, USP36, SPCS3, ETV5, LYSMD3, NAT10, NAB2, DDX11, TCHP, TTLL12, TROAP, GNPDA1, YAF2, STMN3, SNX12, PRKAB2, KATNBL1, RTF2,
SACK1D, NFATC2IP, RCC2, MED21, FAM20A, LIMS1, SLC9A1, PTBP3, GM2A, DPY19L3, ST3GAL2, AC025335.1, HACE1, PDPK1, CAPN2, TUBGCP3, ITGB8, POLQ, NEMP1, PBX3, PUDP, AMPD2, DNAJC16, TRABD2A, VASN

Down-regulated or lower (250):
SFXN3 CTDSP2 DCP2 KRT80 XYLT2 TOM1L2 HIF1AN DNAJB2 TRIM23 TLR1 STK40 TMEM33 ENAM ACVR1C PPP5D1P LARP4 TRPC4 RAG1 SEMA3C SLC22A5 AKIRIN1 CD163L1 RPS6KC1 HTR1D LEPROT
DZIP3 NALCN PTAR1 PLK2 UBA5 KDM5B SLC11A2 KCNJ8 RNF41 HCLS1 ZBTB5 LCTL DGKG NABP1 ERCC2 TSPAN2 FAM234B LIN7C RSBN1 DNAJB4 AP4E1 NUS1 FZD2 BTBD3 ACSF2
AP1M2 GPD1L FBXO10 MRS2 TRAFD1 RPL23AP82 RBM7 ETFDH DENND4A HOXA10 METTL25 ABAT EPHA2 LBR SLC46A1 LPGAT1 MEI1 VEZT CMBL FAM120C SPOP PON2 RIGI CDC50A SLC12A4
AOX1 MFN1 TM7SF2 CHST12 DYNLT3 CCN1 TMEM165 CTB-60B18.22 ZCCHC3 HDHD2 SLC35G2 IGF1R PRUNE1 GOLPH3L GNE SEC14L1 REEP6 SNPH ANKRD52 SLC4A4 P4HA1 ACBD5 TVP23C-CDRT4 P3H4 ATF5
NEK10 HSD17B12 PLPP7 STOM BIRC3 MPP4 S100A4 PRLR RBM24 SERPINB7 TNFRSF10D ZBTB7B PDHX TMEM167A BCL2L13 GDF5 TM9SF3 TPST1 OXSR1 STAT3 BLZF1 SERPINB2 C6orf120 DIS3L AC006486.9
SNAPC3 RIT1 MIGA2 ACKR4 PTPRB ABCC9 PPP2R1B BTRC ACSL4 SIKE1 SLC37A2 FAM177A1 PALS1 TSPAN10 SYNPO ACOT13 MARVELD2 STAP2 ELL2 NACC2 C12orf60 BAX KPNA5 TMED5 ZMAT3
PHKB ACAA1 HERC4 FZD6 KRTAP2-3 DCP1A HIPK3 ARG2 PLEKHA8 TNFRSF10B ANGEL1 ZNF702P CHCHD10 E2F3 HBEGF LIG4 AHNAK2 BTG2 HYAL3 MANEA GOSR1 AZI2 PRKAG2 SGMS1 TVP23B
AMMECR1 DECR1 PISD ERLIN2 CARNMT1 SGPL1 AP3S2 NXPE3 SNAPC1 CFAP251 MIER3 PTPN22 ATG4C SESN1 SMARCD1 RAB30 ULBP2 ABCD1 ARHGDIB CTNND1 ME1 RP11-500M8.7 ATP8B1 STK38L ARSJ
WWP1 CRLF3 POLR3G AC006116.27 CAT RFK PCBD1 TBC1D22B PPP1R15B CORO7 LSM12P1 KLHL28 SEC24A TMTC4 PGM2L1 DESI1 PTBP2 LANCL1 NECAP1 CDS2 SPRTN COQ10B NDFIP2 ENTPD7 CAPN10
RIMBP3C ZBTB18 GBE1 FAM24B SUCO TMED10P2 ZNF326 GALM MBTPS1 GK5 CDKN1A FAM199X KIRREL1 CFAP263 CTSC YIPF6 ACADSB SPATA20 NAA35 TMEM64 SDSL SLC45A3 RP11-949J7.8 DENND1B LGR4

Gene list: Egr1-Controlled Transcriptome Hescs GSE123472 1
Study: GSE123472
